Set: tipifarnib-P2
Species: Homo sapiens
Database: Enrichr library LINCS L1000 Chem Pert Consensus Sigs
Set type: genes differentially expressed after treatment with a drug or compound
Resource: https://maayanlab.cloud/sigcom-lincs/#/Download

Up-regulated or higher (244):
RPS6KA2, VPS41, TSPYL4, MMP13, ZNF185, BASP1, LXN, CDC25B, CDK14, MN1, SESN1, ABHD4, TNS3, MS4A1, COL11A1, CLDN7, BEX4, CBR4, GZMK, GSDMB, ALDH6A1, CCNB1, JADE2, ING4, NNT,
TNIK, HCFC1R1, DNAJC12, KRT19, PEG10, RAB29, JUP, METRN, FSTL1, KRT7, DNAJA3, TNFSF4, ZBED2, SLC2A10, KLHDC2, IDH1, SRD5A1, STX7, TIA1, SFXN3, MYB, TSC22D3, AMIGO2, CAPG, CD44,
DDIT4, ROGDI, TLE5, LRBA, ERMP1, CSAD, TM7SF2, SLC1A1, PEPD, SORBS2, MAN1C1, HSPA8, SH3BP5, DIP2C, GAS1, RUBCNL, SERPINI1, ZKSCAN1, ARL6IP5, DSE, CYP51A1, OSBPL8, CRIP1, ETHE1, CD46,
NEK7, EFEMP1, ABLIM1, ADGRG6, PDGFC, DAB2, TSPO, SH3BP4, HOMER3, HMGCR, GOLGA8A, VAMP1, TUBA1A, S100A14, SCD, SGCE, COL10A1, MB, PEX11B, GPD1L, LSS, FTH1, FADS1, KLHL24, LGR5,
RNF167, INSIG1, ALDH5A1, CYP1B1, NEBL, ARMCX1, PKIG, SEMA3C, CAPN1, CXCL9, ACOX2, MAMLD1, NDFIP1, LUM, DCN, ATP8A1, ABCA2, NPIPB3, CREBL2, THBS2, SMCO4, GSN, TNFAIP2, HMG20B, MSMO1,
ZMAT3, MEIS1, GZMA, NPC2, MAP7, SQLE, RAB17, MVP, RAB5B, RIPOR2, IDI1, NOTCH2NLA, PDCD4, PFKM, ALCAM, S100A7, PCGF2, RPS27L, COMP, IL32, STAT6, CEMIP, PANK3, ISCU, DGKA,
SLC38A1, RDH11, TCF4, COG7, CRABP2, ACSL3, CCN1, RRAS, PLXNB2, SDCBP, GNPDA1, DRAM1, RARRES1, CD9, ACSF2, HEBP1, AKR1B1, IRS2, ORAI3, DNAJB2, HMGCS1, PHACTR2, TRIB3, DHCR24, AKR1A1,
FZD2, GABBR1, R3HDM2, CCN2, FADS2, ALDH3A2, CALCOCO1, SLC38A6, XYLT1, CXCL12, CTBP2, PBX1, TPCN1, MLPH, PTGER4, FDFT1, TOX3, PGAP3, MYO1D, PAPSS2, FDPS, TBL1XR1, CCNG2, IKBKE, TMEM134,
CYFIP2, LRRC15, NIPSNAP1, PLAU, TRIM2, SPOCK1, MAF, SLC11A2, FBN1, SULF1, FAP, ERG28, SHMT2, CRIP2, VDR, PCP4, ERBB2, NUPR1, GDF15, OPTN, CCDC28A, LTBP2, CDK19, CST6, KRT8,
PAN2, AMDHD2, GMPR2, HMOX1, NAGK, LBH, PIK3IP1, SREBF1, TRAF5, BIK, AHNAK, RGS13, PBXIP1, MSRB2, ESYT1, CLIC3, TPD52L1, ABAT, GPR137B

Down-regulated or lower (248):
A2M, ABCG2, ACKR1, ADM, ADORA2B, AGPAT5, AGT, AK4, AKIRIN1, AKR1C1, AKR1C3, ALDH1A2, ANGPT2, ANKRD11, ANO1, AOC1, AP2A2, AQP1, ARHGDIB, ARPC5L, ASRGL1, AZU1, BAG3, BCAT1, BMP2,
BNIP3, BOP1, BPI, BRD2, BRD4, BTG3, BUD23, C3, CA2, CCL20, CCNE2, CCT5, CD320, CD93, CDC25A, CDC27, CDC45, CDC6, CEACAM8, CES1, CHD1, CHODL, CHST2, CHSY1, CNOT4,
CP, CPM, CPSF6, CSRP2, CTSE, CTSG, CTSZ, CXCL14, CXCL2, CXCL3, CXCL5, CXCL8, CYBA, DDX21, DEFA4, DEFB1, DENND1A, DNAJB6, DTL, E2F2, EFNB2, EGR1, EIF1AY, EIF5A, ELANE,
ELL2, ELN, ELOA, EREG, ERP44, ETF1, ETS1, EXO1, F2RL1, FABP5, FAM107A, FASTKD5, FGFR3, FGG, FILIP1L, FLRT3, FOSB, FOSL1, FRZB, G0S2, GATAD2A, GOLT1B, GPC3, GPI, GPM6B,
GPX7, GRB2, GRK5, GSTP1, GUCY1A1, HBB, HBEGF, HELLS, HERC5, HEY1, HK2, HMBS, HP, HSPA4L, HSPB8, IDE, IFI44, IFIT1, IGF1, ITGA4, ITM2C, JMJD6, KCMF1, KDM3A, KLF10,
KLF5, LAMA3, LAPTM5, LGALS3BP, LPAR2, LRRC59, LTF, LYPLA1, LYZ, MCM10, MCM5, MECOM, MFHAS1, MGLL, MMD, MMP9, MPZL2, MSX1, MX1, NAA15, NAMPT, NAV3, NID1, NOLC1, NOP2,
NPTX2, NRIP3, NUP205, NUP85, NUP88, NUP93, ODC1, OLFM1, ORC1, ORM1, OXA1L, PAEP, PCOLCE2, PDSS1, PELI1, PELO, PFKFB3, PGC, PIGA, PLIN2, PLTP, PMAIP1, PNP, PPARG, PPIF,
PPIG, PPP2R1B, PPRC1, PRDX2, PRTN3, PSMC4, PSMD11, PSMD12, PSMD14, PTGS2, PTPN1, RAD51, RBBP8, RGS5, RHOH, RLF, RNF138, RPL39L, RPS5, RRP12, RSAD2, S100A12, S100A8, S100A9, SAMSN1,
SCGB2A1, SCRG1, SERPINA1, SERPINF1, SERPING1, SFRP1, SFTPB, SHCBP1, SLC19A3, SLC30A1, SLCO4A1, SLPI, SPARCL1, SPINK1, SPP1, SPRY4, SRGN, STC1, STIMATE, STK17A, STXBP6, SYNM, TCN1, TENT5A, TESC,
TEX10, TFPI2, TIPIN, TMEM100, TNFRSF21, TSPAN13, TSPAN5, TSPAN7, TUBB4B, TYROBP, U2AF1, UAP1, UTP11, VWF, WAPL, WFDC2, YRDC, ZBTB16, ZBTB43, ZC3HAV1, ZNF423, ZNF586, ZW10
